Gene set: AE-52-FP96_0.1uM
Species: Homo sapiens
Database: Harmonizome dataset NIBR DRUG-seq U2OS MoA Box Gene Expression Profiles
Description: Dose=0.1uM, 1-(4-Chlorophenyl)sulfonyl-2-thiophen-2-ylpyrrolidine, GRM1 antagonist targeting GRM1 (Novartis, 2805672)
Link: https://pubchem.ncbi.nlm.nih.gov/compound/2805672
Set type: drug perturbation
Association: gene-drug perturbation associations by differential expression of gene following drug perturbation
Measurement: gene expression by RNA-seq

Increased expression (27):
KRT81, GAPDH, RHOG, TRMT112, NOP10, PFN1, VTA1, TRIM56, UQCR11, PSMD12, PPDPF, MPV17, SH2D4B, SF3B6, ATOX1, EIF5AL1, LGALS1, LSM7, UTS2B, TMEM238, PHPT1, IGFBP1, MCM4, NDUFA11, SSR4,
HEMK2, SNRPB

Decreased expression (33):
- DHRS2 (dehydrogenase/reductase 2)
- DVL2 (dishevelled segment polarity protein 2)
- DCAF11 (DDB1 and CUL4 associated factor 11)
- BUB1B (BUB1 mitotic checkpoint serine/threonine kinase B)
- HSPA8 (heat shock protein family A (Hsp70) member 8)
- NPC2 (NPC intracellular cholesterol transporter 2)
- ACTR5 (actin related protein 5)
- NME1-NME2 (NME1-NME2 readthrough)
- INPP5E (inositol polyphosphate-5-phosphatase E)
- OSBP (oxysterol binding protein)
- LRP3 (LDL receptor related protein 3)
- RBFOX3 (RNA binding fox-1 homolog 3)
- ARPC1A (actin related protein 2/3 complex subunit 1A)
- NUP107 (nucleoporin 107)
- TP53BP1 (tumor protein p53 binding protein 1)
- PAK4 (p21 (RAC1) activated kinase 4)
- SMIM44 (small integral membrane protein 44)
- RIMS3 (regulating synaptic membrane exocytosis 3)
- HLA-C (major histocompatibility complex, class I, C)
- VCP (valosin containing protein)
- HNRNPDL (heterogeneous nuclear ribonucleoprotein D like)
- RIN3 (Ras and Rab interactor 3)
- ERN1 (endoplasmic reticulum to nucleus signaling 1)
- FAM219A (family with sequence similarity 219 member A)
- GPX1 (glutathione peroxidase 1)
- COPS9 (COP9 signalosome subunit 9)
- TMEM245 (transmembrane protein 245)
- ELOVL5 (ELOVL fatty acid elongase 5)
- ADCY6 (adenylate cyclase 6)
- FTH1 (ferritin heavy chain 1)
- HSPA1A (heat shock protein family A (Hsp70) member 1A)
- AP1B1 (adaptor related protein complex 1 subunit beta 1)
- ARG2 (arginase 2)
